Gene set: CPC009 VCAP 24H-BRD-A98444709-10.0
Species: Homo sapiens
Database: Enrichr library LINCS L1000 Chem Pert
Set type: genes differentially expressed after treatment with a drug or compound
Resource: https://clue.io/

Up-regulated or higher (63):
ACOX1, ADAM17, ANKRA2, AOX1, APMAP, APOE, ARID1A, ATP2B1, ATP6V0A2, ATP6V0E1, BCAT2, BCL7C, BMP3, BTG1, C11orf71, C1orf116, CASP6, CCND2, CDC14A, CEP104, CUL4B, DYRK2, DYSF, EGFR, EI24,
EIF1AX, EIF4G3, H2BC4, HCG4B, HIC2, HLA-DMA, IDUA, IL6ST, INKA2, ITCH, LINC01565, LMX1B, MAP1A, MAP2K2, MEIS3P1, NBR1, NCR3, NOTCH1, NRF1, ODR4, OLFM1, ORC1, P4HA2, PACSIN3, PNP,
PROM1, PRPSAP2, PTPN21, SIGLEC8, SKP1, SPICE1, SZRD1, TAF1A, TBC1D31, WASHC3, ZNF586, ZWINT, ZXDB

Down-regulated or lower (82):
GATA3, PAK4, PCM1, IFNA14, CASP3, IFI44L, COL8A2, CR2, ATXN7L1, PSMG1, MICALL1, CACFD1, NIPSNAP1, DSP, CNOT3, CASKIN2, RAB11B, CD4, FOXG1, PTPN21, CHD3, AKT1, TPD52L2, ITFG2, CSRNP2,
ZMYM2, FN1, ANKRD12, ASGR1, TUBB6, CETN3, EP300, CCL5, ARF1, PROS1, KLF3-AS1, ATP2A3, DIAPH1, LHCGR, APC2, TENT4A, CRISP3, ETHE1, SMARCA4, APC, UBE3C, EXTL3, CROCC, RPL39L, CDV3,
ATP6V1D, CLN3, EIF3G, ELK4, TRAPPC6A, VPS72, DHX29, CTBS, CDKN2D, RFX5, DPYSL4, DBP, GPR161, SHB, EED, PLEKHH3, MSH6, YRDC, CLEC7A, PDE4DIP, CD81, EIF5A, FHL1, NALF2, RBM6,
DLG1, ARAP2, EFCAB14, SMNDC1, ARHGAP33, NRP1, HBB
